Organism: Homo sapiens
Source: Enrichr library RNA-Seq Disease Gene and Drug Signatures from GEO
Set type: genes differentially expressed between conditions of a GEO RNA-seq study
Resource: http://www.ncbi.nlm.nih.gov/geo/

Up-regulated or higher (497):
TWF1, GAPVD1, OLA1, HMGA2, TEX261, MTUS1, HNRNPC, PGK1, FLNA, PFKP, PRDX1, SSU72, AP2S1, HNRNPU, DLD, PSMB2, FLNC, GSPT1, AP2A1, MT-CO3, BRWD1, MLXIP, MARCKSL1, RPS5, HNRNPF,
MYH9, NASP, PSMD8, TK1, ARHGEF12, CTSD, EIF3B, FARSA, PRRC2B, PSMA5, AP3S1, XPO4, MT-CO2, POLR1B, ATP6V1C1, NCS1, COTL1, SLC25A5, SRP68, HSPA8, MT-CYB, RAB7A, RPL10, TRIB1, RPL28,
ODC1, BZW1, TPR, UBC, CYRIB, KLHDC3, HEXB, GNB2, ABCF2, KIF1C, NUP205, TSPYL1, KIF2C, NCAPD2, TCP1, SF3B2, RPS2, PTBP1, TUFM, KDELR2, EIF3H, SUMO2, PLEC, UBQLN1, INTS1,
TFRC, SURF4, POLR2A, MCM7, CSDE1, SRSF6, NOLC1, PA2G4, NRBP1, DSTN, TAF9, YBX3, KRTAP2-3, EI24, AHCY, PAFAH1B1, EIF3CL, TOP1, RPS9, POLD2, HIF1AN, AP2M1, MVP, NPLOC4, SNRPD2,
APP, LSM4, KARS1, DDX24, SZRD1, TXNRD1, NGRN, PKN1, LAPTM4B, BSG, POLR2B, UBA52, PRDX3, JUP, STAT3, CHD4, DDX3X, ADAR, TRAM1, CDC37, ELAC2, DAD1, IMPDH2, FKBP1A, STAU1,
NSF, RCC2, MKNK2, SLC6A8, SERBP1, CAVIN1, COX5A, SGPL1, EIF3F, PRKCSH, POLR1A, PFAS, XAB2, GRB2, ARPC1A, INTS13, NME1, CTR9, MAZ, UBR4, SEPHS2, TLN1, NARF, IQGAP1, DDT,
PDZD8, IDI1, RBBP7, EXOC5, UBA1, FSCN1, FXR1, VKORC1, MYO6, RPA1, FKBP4, HAS3, TUBA1C, SCRIB, SLC25A23, ATXN7L3B, HDLBP, GLG1, CDC6, PPM1G, EIF4A3, NUP188, GRINA, GRN, SFN,
PSME3, TMSB10, UBE2O, TRIP12, CYCS, LRPPRC, WDR1, ITGB1, RALY, PPIF, ETF1, PSMA4, YME1L1, HK2, ENO1, PFN1, PPP1CC, RUVBL2, CHTF8, GNG12, RPLP1, HDGF, YY1, EIF2S1, ACTG1,
RFWD3, CALM3, LETM1, MIF, LRRC59, SRRM2, UNC45A, LDHA, ITPR3, WBP2, TUBA1B, PRKDC, PDCD4, AP1G1, RPS10, CCDC47, PPP1CA, ATP6V0C, QSER1, EIF3I, CTNNAL1, CS, COPZ1, PRPF19, EGR1,
HSPB1, SF3B6, VDAC1, SNRPB, STIP1, METAP2, ACTR2, RPL22L1, AP2B1, PABIR2, PTP4A1, XPO6, EPRS1, NFYB, SERPINH1, SUPT5H, SQSTM1, WIPI2, EIF3E, EIF3C, MFN2, MAPRE1, MAP2K3, API5, SLC25A3,
SLC25A39, MCM2, SERF2, DCTN1, MDN1, LIMA1, CCT8, POM121, OAZ1, WDR3, CD164, MYO1C, ARHGDIA, SLC35A4, IMPDH1, MCM5, ALKBH5, ATP2A2, MYL6, PARP1, CAPRIN1, CEP55, H1-0, LARS1, PRRC2A,
PSMB1, MDH1, TRAF7, ALDOA, SLC16A3, FEN1, JPT1, XPO1, PCCB, HSP90B1, SUMO1, MED24, B2M, FAM53C, FKBP8, DOT1L, PRKACB, TUBB4B, MINK1, MT-ND5, CD81, DDX46, CTSA, PCBP2, KDM1A,
TPI1, BOP1, EEF1G, TUBA4A, LTA4H, JOSD1, BAG3, HNRNPUL2-BSCL2, INTS8, COPS3, H1-10, ATP13A3, SNU13, PALLD, CANT1, UBE2Z, UBAP2L, ZYX, ANKRD52, ELOA, KIF3B, CSNK2A1, FAU, CPD, MTDH,
PGAM1, PTP4A2, SMARCD1, EFTUD2, LANCL1, MAPK1, SGTA, MYBL2, RPS28, RAB5C, ATG9A, EIF4EBP2, LRP3, PEG10, LAMP1, CSE1L, RNPS1, RTN4, STRAP, RPL7L1, ATG12, SNRNP200, PDIA3, PSMF1, RAB1B,
SF3B4, CFL2, ARF4, HSP90AB1, XRCC5, URB1, SNX8, NELFCD, RPL18, APEX1, CBX6, TKT, POM121C, RNF40, MET, AP3D1, UBE2D3, ATP5F1D, SSR3, MICB, PAM, ARPC2, ATP5PB, SUMF2, PKM,
LY6E, MAGEB2, PTPA, TALDO1, MT-CO1, DNMT1, PEBP1, CDK4, BLMH, CHCHD2, KHSRP, YWHAH, TMEM167A, NUMA1, MOSPD1, PSAP, KLHL21, TPM2, TRIM28, SUPT6H, MAP1LC3B, PPP1R9B, UBE2V1, MORF4L1, OAT,
ATAD2, GCN1, UBE2K, SLC7A5, PHB1, LONP1, PRDX6, YBX1, DHRS2, CCDC124, POLR2E, KPNA2, HUWE1, ZNFX1, POLDIP3, FABP5, TMBIM6, SH3GL1, CLTC, PLIN3, EIF5B, POLRMT, AP1B1, TMEM50A, ACTR1A,
H3-3A, GATAD2A, SKP1, TOMM40, NFYC, EID1, TSLIG3A, PSMD12, EFR3A, HMGA1, EIF5A, ARF1, PPA1, UBB, RNF141, CCT7, RNF10, COPS2, YWHAE, CDC25B, CCT5, BAZ2A, GPI, NUP93, LDLR,
RRM1, GIPC1, NUP155, MT-ND3, BUB1, SON, UBP1, CAP1, PYCR1, CCNI, CLUH, PCBP1, SRP54, BLTP2, DHX40, SNRNP70, CDKN1A, HAT1, YWHAQ, TPD52L2, EIF2AK1, TPP1, PPP2R1A, H3-3B, IGF2BP2,
HSPA1B, CHERP, CLPTM1, EIF4G1, H2AZ1, NAA50, MYL12B, RPN2, PSMD2, SF3B5, MYC, KPNA4, HNRNPA2B1, TRIAP1, HNRNPA0, MCM4, NUP160, DDX5, MEX3D, SMC1A, PTGES3, CTNNB1

Down-regulated or lower (495):
ALDH7A1, S100A4, UTRN, USP5, UBXN4, DNMBP, RPL6, EEF1A2, CSRP1, HSD17B12, MOB1A, RPS4X, EIF2S3, MANF, SLC44A2, LTBR, TINAGL1, DUSP6, TIAM1, RPS27A, CMTM4, GDA, HNRNPA1, KIF4A, FADS1,
ZNF704, AHNAK, S100A6, SOCS6, RPS6, NUCLEOLIN, CRABP2, SCNN1A, SLC38A1, IFITM3, BRD2, PSAT1, DDX17, DNAJA1, TOP2A, ETV5, IGF2BP3, SRM, ESRP1, SSX2IP, HNRNPUL1, COL18A1, KRT19, ZBTB20, SUPT16H,
RPL23, MAP3K2, METTL9, PHGDH, ADK, CHD7, GTF3C5, PHLDA1, SMARCA1, RPL37A, M6PR, EIF3A, NAPRT, MTHFD1, MTRNR2L1, AKAP12, RPL13A, DSG2, NPM1, KRT18, PTTG1IP, CERS6, SEC61A1, CAPN2, RSF1,
OSMR, NPC2, DST, CLIP1, RPL23AP42, CNN3, EZR, C1QBP, TMEM123, CCDC117, PNRC2, ECT2, OGA, PPIB, IVNS1ABP, SKA2, TNNT1, RTF1, GDF15, FTL, GNPDA1, PPP2CA, GRHL2, ITGB5, NCOR1,
ERRFI1, ERGIC1, ITGB4, SLC25A6, ITGA3, SLAIN2, OSBPL9, FANCG, GOLM2, PAPSS1, EEF1A1, VANGL1, TSR1, EIF4G2, IRF2BPL, HIPK2, CBL, DEK, RPS12, ARHGAP18, P4HB, SLC7A1, GAPDH, FNDC3A, FTH1,
TRUB1, MTHFD2, HOXB9, WASF2, BRI3BP, HSPA9, HSP90AA1, ATN1, ANXA6, ZNF367, RAC3, NT5DC2, UBASH3B, ALDH1A3, ATXN10, DDR1, PNPO, VPS35, RPL7, TBL1X, C6orf62, PRKAR1A, PTPN11, ABCE1, SLC30A7,
ABRACL, CCT6A, DHCR24, RBBP4, PRNP, PTMA, UBFD1, ANP32B, HP1BP3, KCNN4, CPNE1, RPL38, MYL12A, PAIP1, DYNC1LI2, POLDIP2, PABPC1, DSC2, ACTN1, TGM2, IDE, SS18, PGM1, SETD2, TOR1AIP2,
UQCRB, ARF6, COX4I1, CDH1, SP1, SEPHS1, RPL7A, KIF5B, MYBBP1A, FAM3C, PSMA1, S100A14, MXRA7, AIF1L, MIER3, TUBA1A, SMURF2, RPS23, TUBB, RCN2, PTMAP5, TUBB3, RPS18, CBX5, CLIC4,
B4GALT5, JPT2, REST, KANK2, RPL10A, SCD, PDP1, TP53BP2, RCN1, SMARCA5, TFDP1, UHMK1, RPL4, RPLP0, EHF, RAB14, SOX9, PITPNB, CCNB2, ACSL3, PRF1, IVD, RPL13, RASSF3, MTATP6P1,
UBE2J1, FAT1, CDH3, OSBPL8, DCBLD2, CD44, GLUL, UHRF1, CUL4B, RPL17, U2AF1, TMSB4X, RPSA, ELOVL5, GNL3, EFCAB14, MYH14, CBX3, CFL1, STC2, EIF4H, FAR1, RBFOX2, NUP153, THBS1,
VAT1, RPS3A, CALD1, PHF19, CLDN4, HMGCR, IPO5, TIMM44, TRMT1L, EIF4B, RABGGTB, HSPD1, ANXA3, RAN, MAL2, RANBP1, DNAJC8, EFHD2, OGFRL1, GSTP1, RPL26, NUDT21, TMPO, DDIT4, SREBF2,
RACK1, SPCS3, PHACTR4, DOCK5, SOX4, TTC3, STT3B, CYP24A1, ANO1, TRIOBP, NOMO2, SEH1L, TM4SF18, TRIB3, KPNB1, LIN7C, TRMT112, NSD2, ID1, NEK9, NT5E, TXNDC5, TSN, TIMP2, RBM3,
PPP6R3, MYO19, KPNA3, TACSTD2, RPL31, EREG, USP13, IBTK, TYW3, CDC42, RBM10, EDF1, SLC7A2, NARS1, ASNS, ESYT2, RPL5, NHLRC2, RAB6A, SLC35F2, PAPOLA, ADI1, ATRX, CDK2, CHSY1,
HMGN2, CALU, ELK3, PTPRF, HNRNPA3, CTNND1, MALL, ADNP, CALR, NACA, CLNS1A, RPL18A, SLC20A1, CDC27, ATP1B3, ME1, NUP210, PRELID3B, TES, NUCKS1, NONO, SET, TBL1XR1, EEF1B2, ANXA2,
DPP3, ILF2, RPS20, ERI1, NUDT3, ZRANB2, PLS3, SAV1, CARM1, TOMM20, HYOU1, SHISA5, RRM2, MTRNR2L8, MYOF, GCSH, HMGCS1, ARL5B, PCLAF, RLIM, LGALS3BP, DLG5, TJP1, ACACA, SLC7A11,
HLA-A, CANX, PPL, HADHA, VEZF1, ANTXR1, RPL30, RHOA, EMP1, ST13, NFIB, PHLDB2, DDX6, SRP72, CYP51A1, CBX1, CNOT6, FUS, UBA2, NSA2, TAOK1, DLG3, LTBP1, MED13L, NAA25,
DDAH1, SNX9, ERMP1, MYO5C, ELFN2, TPM3, TAF1, CAPN1, CKS1B, ACTB, NUDT15, COPS5, SARS1, SORD, RPL15, KITLG, CDC42BPB, AP1M2, MT-ND2, ROCK2, GTSE1, MRFAP1, STT3A, HNRNPR, CDC50A,
CNPY3, SLC39A1, GSK3B, LASP1, GTF2IRD1, RPL3, SHROOM3, CEP170, BZW2, TCF12, CPT1A, HNRNPH1, RRN3, SF3B1, RPL29, TNS4, PLPP2, USP22, BCLAF1, LTBP3, DLG1, DUSP4, TM9SF4, PCSK9, JMJD8,
NFYA, SFXN1, MAP4K4, ELF3, PNP, PPP1R12A, RAF1, RPS17, ATF4, HMGB1, BTBD7, ABCC2, SEL1L, TYMS, MDK, MT-ATP6, ANKRD11, ATP1A1, AZIN1, GFPT1, SNX5, LDHB, MTRNR2L12, HSPE1, PLAU,
HMGB3, SMARCE1, ACTN4, G3BP1, LGALS1, HMGB2, PRMT1, BRIP1, USP39, ATP5F1B, KIF11, SORT1, CCNB1, VTI1B, MYO1B, EIF4A2, TNS3, PDIA4, WDR6, ARHGAP11A

Gene set: NFYA HCT116 knockdown GSE56788
Study: GSE56788
